Organism: Homo sapiens
Source: Harmonizome dataset PerturbAtlas Signatures of Differentially Expressed Genes for Gene Perturbations
Set type: gene perturbation
Association: gene-gene perturbation associations by differential expression of gene A following perturbation of gene B
Measurement: gene expression by RNA-seq

Decreased expression (2):
- TSC2 (TSC complex subunit 2)
- PTPN3 (protein tyrosine phosphatase non-receptor type 3)

Gene list: Perturb_4250_KD_PRKCQ_SRP280003
KD perturbation targeting PRKCQ in Cutaneous T-cell lymphoma HuT 78 cell line (Study accession: SRP280003) (PerturbAtlas)
